# CC-04-FJ21_10uM

Organism: Homo sapiens
Source: Harmonizome dataset NIBR DRUG-seq U2OS MoA Box Gene Expression Profiles
Set type: drug perturbation
Association: gene-drug perturbation associations by differential expression of gene following drug perturbation
Measurement: gene expression by RNA-seq

Dose=10uM, ML315, CLK4 inhibitor targeting CLK4 (Novartis, 46926514)

Increased expression (107):
- MT2A (metallothionein 2A)
- TGM2 (transglutaminase 2)
- CDPF1 (cysteine rich DPF motif domain containing 1)
- HRNR (hornerin)
- TIMP1 (TIMP metallopeptidase inhibitor 1)
- KRTAP2-3 (keratin associated protein 2-3)
- VGF (VGF nerve growth factor inducible)
- ATP6V0B (ATPase H+ transporting V0 subunit b)
- RHOC (ras homolog family member C)
- SSR3 (signal sequence receptor subunit 3)
- PFN1 (profilin 1)
- TMSB10 (thymosin beta 10)
- PSMD2 (proteasome 26S subunit ubiquitin receptor, non-ATPase 2)
- KISS1 (KiSS-1 metastasis suppressor)
- ETV4 (ETS variant transcription factor 4)
- SYTL3 (synaptotagmin like 3)
- CST3 (cystatin C)
- NME1 (NME/NM23 nucleoside diphosphate kinase 1)
- KRT18 (keratin 18)
- NOP16 (NOP16 nucleolar protein)
- SDC4 (syndecan 4)
- CLIC1 (CLIC family member 1)
- IL18 (interleukin 18)
- ZNHIT1 (zinc finger HIT-type containing 1)
- CCN2 (cellular communication network factor 2)
- UPP1 (uridine phosphorylase 1)
- SPNS1 (SPNS lysolipid transporter 1, lysophospholipid)
- PHLDA3 (pleckstrin homology like domain family A member 3)
- MYEOV (myeloma overexpressed)
- RHOF (ras homolog family member F, filopodia associated)
- KRT34 (keratin 34)
- CSRP1 (cysteine and glycine rich protein 1)
- FOXD1 (forkhead box D1)
- CD63 (CD63 molecule)
- RBM14-RBM4 (RBM14-RBM4 readthrough)
- SPHK1 (sphingosine kinase 1)
- EXOSC4 (exosome component 4)
- PFDN2 (prefoldin subunit 2)
- GDF15 (growth differentiation factor 15)
- BCL2A1 (BCL2 related protein A1)
- GLRX (glutaredoxin)
- MT1E (metallothionein 1E)
- SMAGP (small cell adhesion glycoprotein)
- BCL2L1 (BCL2 like 1)
- ESM1 (endothelial cell specific molecule 1)
- EBNA1BP2 (EBNA1 binding protein 2)
- SIGLEC15 (sialic acid binding Ig like lectin 15)
- MRPL20 (mitochondrial ribosomal protein L20)
- LSM7 (LSM7 homolog, U6 small nuclear RNA and mRNA degradation associated)
- CIAO2B (cytosolic iron-sulfur assembly component 2B)
- SHC1 (SHC adaptor protein 1)
- IMP4 (IMP U3 small nucleolar ribonucleoprotein 4)
- TRAF1 (TNF receptor associated factor 1)
- TNFRSF10B (TNF receptor superfamily member 10b)
- ITPA (inosine triphosphatase)
- COTL1 (coactosin like F-actin binding protein 1)
- TIMM13 (translocase of inner mitochondrial membrane 13)
- MAP2K3 (mitogen-activated protein kinase kinase 3)
- BCAP31 (B cell receptor associated protein 31)
- CTPS1 (CTP synthase 1)
- MAFF (MAF bZIP transcription factor F)
- SLC25A37 (solute carrier family 25 member 37)
- NOP56 (NOP56 ribonucleoprotein)
- MMP3 (matrix metallopeptidase 3)
- BATF (basic leucine zipper ATF-like transcription factor)
- LRRFIP1 (LRR binding FLII interacting protein 1)
- EIF6 (eukaryotic translation initiation factor 6)
- ZNF593 (zinc finger protein 593)
- FN1 (fibronectin 1)
- GOLT1A (golgi transport 1A)
- ARHGAP22 (Rho GTPase activating protein 22)
- CAPN2 (calpain 2)
- RGS4 (regulator of G protein signaling 4)
- PTRH1 (peptidyl-tRNA hydrolase 1 homolog)
- SCG5 (secretogranin V)
- FRMD8 (FERM domain containing 8)
- EPHA2 (EPH receptor A2)
- PHLDA2 (pleckstrin homology like domain family A member 2)
- NEDD4L (NEDD4 like E3 ubiquitin protein ligase)
- LAMB3 (laminin subunit beta 3)
- NDUFAF8 (NADH:ubiquinone oxidoreductase complex assembly factor 8)
- PLAU (plasminogen activator, urokinase)
- RBM8A (RNA binding motif protein 8A)
- PDLIM4 (PDZ and LIM domain 4)
- KIFC3 (kinesin family member C3)
- DCLK1 (doublecortin like kinase 1)
- SPRED2 (sprouty related EVH1 domain containing 2)
- BAG1 (BAG cochaperone 1)
- CCL3 (C-C motif chemokine ligand 3)
- TIMCC (TIM double twin CX3C motif chaperone)
- HSPA8 (heat shock protein family A (Hsp70) member 8)
- IL1A (interleukin 1 alpha)
- MRPL12 (mitochondrial ribosomal protein L12)
- TPST1 (tyrosylprotein sulfotransferase 1)
- PLK3 (polo like kinase 3)
- MRPL15 (mitochondrial ribosomal protein L15)
- TGFA (transforming growth factor alpha)
- PLPP2 (phospholipid phosphatase 2)
- VSTM1 (V-set and transmembrane domain containing 1)
- SYP (synaptophysin)
- RPS19BP1 (ribosomal protein S19 binding protein 1)
- TM4SF1 (transmembrane 4 L six family member 1)
- OCIAD2 (OCIA domain containing 2)
- BAX (BCL2 associated X, apoptosis regulator)
- CLMB (calcimembrin)
- PES1 (pescadillo ribosomal biogenesis factor 1)
- PXDN (peroxidasin)

Decreased expression (130):
TUBB, TMSB4X, TPM1, CXCL14, IMPA2, MAGED1, TMEM37, ABLIM1, MAGED4B, BMP4, SLC12A7, UBE2C, GADD45B, MARCKSL1, PDXK, MXD3, MDK, PDLIM1, MN1, DHRS2, TK1, C1orf198, EDN2, CENPM, RRM2,
GABARAP, IDH2, HSPB1, PCLAF, TOP2A, SDC2, HSD17B4, NFIB, WNT11, RNF187, GLIPR2, RNF5, TUBB2B, MAB21L4, GLI2, LAMA5, STMN1, DNAJB2, TEDC2, JPT1, ARL6IP1, CDCA3, AKIP1, ADGRG1, AP1M2,
MCM3, SMIM29, NREP, DTYMK, CLU, PIF1, COL1A1, LRRC37B, MYBL2, PLCXD1, CPA4, SSC4D, SYNPO, SOX4, ZNF467, MFAP2, CDKN2C, TNNT1, GAS6, RASSF4, ACKR3, RHOBTB3, CBX1, PAFAH1B3, CSDC2,
SMAD7, ASAP3, CYB5A, FAM20C, ARPIN-AP3S2, CARHSP1, CKAP2L, FZD2, CLDN4, GINS2, PTOV1, NXN, TUBA3C, EEF1A1, AKR1B1, ILF3, RPL32, EEF1D, TMPRSS3, EEF1A2, ERG28, RBM23, SUMO2, ROGDI, ANAPC11,
RAB15, AMPH, TPGS2, CTXN1, POLD1, CAMK2G, PDZD2, LMCD1, FOXO6, GLIS2, GP6, CRABP2, FOXS1, CALM2, POLA2, TROAP, GLS2, TLN2, KRT80, PLSCR3, TCF7L1, SCARA3, BIRC5, PDK2, CHAF1B,
KIFC1, TP53I11, FERMT2, FXYD6-FXYD2, SH3BP5

Link: https://pubchem.ncbi.nlm.nih.gov/compound/46926514
